Gene list: Sirna Ddx24 Applied Ihuvecs GSE117133 1
Species: Homo sapiens
Database: Enrichr library RNAseq Automatic GEO Signatures Human
Study: GSE117133
Set type: genes differentially expressed between conditions of a GEO RNA-seq study

Up-regulated or higher (250):
AARSD1, ABRAXAS2, AC004057.1, AC026150.6, ACIN1, ACO2, ACTA2, ACTMAP, AEN, AFF3, AHRR, ALDH1A2, ANKRD1, ARID3B, ARRDC4, ATF4, ATXN7L1, BCDIN3D, BMS1, BNIP1, C19orf48P, CARD6, CCDC137, CELF6, CELSR3,
CFDP1, CHST3, COPA, COXFA4L3, CRBN, CSF2, CSF3, CSTF3, CTC-435M10.3, CTRB2, CUX1, CXCL1, CYP1A1, DCAF5, DCTN4, DDB2, DOK7, DPF2, DPF3, DPH1, DPM1, EIF3E, EIF4A1, ELL, ELOA,
ELP3, EMC6, ESM1, ESS2, FAF2, FARSA, FBXO39, FIP1L1, FOSL1, FSTL3, GAL3ST1, GANAB, GCC1, GOSR1, GPATCH1, GPATCH4, GPKOW, GPN2, GPR4, GTF2H1, GTF2H3, GTF2IRD2, GTPBP4, H2AC19, H2AJ,
HBEGF, HEY2, HMGCL, HMOX1, HNRNPM, HRH1, INSYN2B, IPPK, JMJD6, KCTD5, KDM6B, KRT10-AS1, KSR2, LAMB3, LIF, LPXN, LRRC47, LRRC59, MAK16, MANF, MAP7D3, MAU2, MED27, MED6, MGLL,
MRPL45, MRPL9, MRPS18B, MRPS30, MTF1, MTHFSD, MYCT1, MYPN, NAP1L5, NCKAP1L, NEB, NEK9, NELFA, NLRC4, NMT1, NOL11, NOLC1, NR1D1, NSRP1, NUTM2B, OASL, ODC1, OGFOD1, OSBP, PALM2AKAP2,
PARL, PARP2, PCF11, PCSK1, PEF1, PER1, PER2, PGM3, PHF5A, PI4K2A, PLXNA4, PNN, PODXL, POLR3D, PPP1R10, PPP1R15A, PRMT5, PRPF38A, PSMB7, PSMC6, PSMD5, PSMD8, PTAFR, PTCD3, RAB3GAP1,
RARS1, RCAN1, RELA, RIOK1, RIOK2, RNF114, RP11-295K3.1, RP11-331F4.4, RP11-6L6.2, RP11-73M18.2, RPAP1, RPF1, RPL26L1, RPL7L1, RPUSD3, RRN3, RRP12, RSL1D1, RSRC2, SAFB2, SAP30BP, SDE2, SDSL, SEC16A, SELE,
SF3B2, SHANK1, SIK3, SLC25A25, SLC25A44, SLC35A4, SLC4A1AP, SLC7A6OS, SLC9A8, SLTM, SLU7, SMAD9, SMG8, SNRNP40, SNRPC, SNW1, SP110, SPDL1, SPRY4, SRBD1, SRP68, ST7L, STC1, STMN3, STX1A,
SUGP1, SYMPK, TAB1, TBC1D4, TENM3, TFE3, THBD, TINCR, TMEM128, TMEM217, TMEM39A, TMEM70, TNFAIP3, TNFRSF10D, TNXB, TOX4, TPM1, TPM4, TRIAP1, TTLL11, TXNIP, UBAP1, UBE2L3, UBR4, UFL1,
UQCC1, USP11, USP36, USP39, UTP3, VPS11, VPS25, WDR20, XPC, YIPF5, YTHDC1, ZC3HC1, ZFAND1, ZMAT2, ZNF134, ZNF175, ZNF317, ZNF335, ZNF408, ZNF438, ZNF550, ZNF596, ZNF777, ZNF790, ZRSR2P1

Down-regulated or lower (250):
DEPP1, DNAJB5, IRF5, GTPBP2, LDOC1, SCD, NLGN2, NIBAN1, NDRG4, TPGS2, FTH1, PFAS, PLEKHG4, MMS22L, NUDT22, GINS2, FOS, SERINC5, MSR1, FCHO1, TMEM120B, FAM111B, HAPLN3, ABCD4, MOGS,
PIR, PSAT1, TMEM106C, TUBA1B, DYSF, MARCKSL1, SPACA6, MKNK2, NEK8, PLEKHA1, NBEAL2, MTUS1, ABCA6, ZSCAN31, WSB1, RALA, ADAMTS18, CD46, DMTN, MEX3B, IFI44L, ITGA3, MYL9, DDIT4, MMRN1,
CTD-2135J3.4, MPZL2, RP11-235E17.2, MRE11, JUP, SIRPA, SERTAD4, STON1, LRIG1, ZNF117, ADAM15, MGST2, LRRC45, ALDH1A1, ETV7, FADS1, TUBA1A, IGFBP7, RAB43, GPRC5B, ABTB1, H2AC18, CXADR, RFK, STAT2,
ANG, TSPAN12, EBPL, PROCR, SFI1, NFATC4, EIF4EBP1, TSPAN18, BTBD8, NSUN5P1, PPP3CA, RHOB, WDR45, SH3PXD2B, LOX, SLC75A1, NREP, EFEMP1, SCARB1, LHX6, LDB2, PCLAF, FADS2, SLC39A13, DDX24,
BMX, ACSM5, ACOT4, ALDH16A1, DHCR7, AQP11, ARL6IP5, TRIM16, CBS, RTL8C, GPC2, PLA2G4B, COLGALT1, GSAP, UCHL1, TUBB, BCAM, BCAR3, LENG8, IDH1, CD34, TRIB3, PRICKLE1, ACTN1, GTF3C2,
CAV1, TPCN1, TUBA1C, ACOX2, CXCL9, TCIM, RO60, TIMP3, SEL1L3, ABCB6, GMPR, FAM124B, IL17RC, MMRN2, LMO2, INTS8, TSEN34, WARS1, AHCY, FDPS, POLD1, NPIPA5, PECAM1, CASTOR1, TCIRG1,
VASH1, NRP1, TIMELESS, NPC2, CCNE2, APP, AGRN, SPATA6L, METTL3, P3H3, TACSTD2, CFI, COLEC12, RSRP1, PDLIM1, TLR3, LIG1, CDK2AP1, STIMATE, ZNF33B, AKNA, SRPX, MSI2, TMEM65, PCDH7,
TAX1BP3, ST6GAL1, MYH10, PPIL2, GALNT7, SCARA3, LGALS3BP, MYO1B, IFI35, MTMR9LP, CXCL10, PDCD4, TFPI, RPL10, MLLT11, LYPLA2, PCMTD1, MANEA, GSDMD, CYYR1, CAVIN2, PPT2, SH3BP2, PCNA, FOSB,
MCAM, TMEM256-PLSCR3, CCDC14, PTGR1, TGM2, CSNK1G2, STMN1, AP000769.1, TNFSF10, PON2, MOV10, DIPK2A, DHCR24, GDF3, HERC2P2, PBXIP1, FMNL3, LY6G5B, GOLGA2P10, ODF2L, GALT, NABP1, TEAD2, MUS81, TIPE1,
NQO1, SCP2, RP11-903H12.5, GBA2, GIMAP1-GIMAP5, CBX3, C1QTNF5, G6PD, AHSA2P, CDH13, GBP2, CAPN1, CLU, TSPAN15, AMPH, CCNA1, MAP4K2, FTL, TMEM132A, STUB1, SLC19A1, TNFRSF14, UBA7, MVB12A, CTSC
